Organism: Mus musculus
Source: Enrichr library RNAseq Automatic GEO Signatures Mouse
Set type: genes differentially expressed between conditions of a GEO RNA-seq study

Up-regulated or higher (249):
4930507D05Rik, A330070K13Rik, A930033H14Rik, AC133103.1, Acly, Acot1, AF529169, Aff2, Ahi1, Aldh9a1, Ankrd52, Ankrd55, Ankrd66, Apeh, Hap1, Apln, Apol7e, Arfgef3, Arhgap24, Arhgap26, Atn1, Atp6v1g2, Atxn7l1, AW551984, Bbx,
Bcl2, Bpifb1, Brca2, Brd4, Bsx, Ca10, Calb2, Calcr, Camk1g, Cat, Ccar1, Ccdc186, Cckar, Cd274, Cdc14b, Cep192, Cep41, Cfap300, Cfap97, Clca3a1, Cldn9, Clip3, Cmip, Cntnap2, Cox6b2,
Cry1, Csdc2, Cstf2, Ddx4, Dgkg, Dhx40, Dmd, Dnaaf5, Dnm3, Dph6, Dpysl5, Dtna, Dusp15, Dusp4, Elavl4, Elovl6, Etv4, Etv5, Fam193a, Fam90a1b, Fam98b, Fdft1, Fgf7, Fh1, Flrt1,
Fndc3a, Fndc3c1, Fndc9, Fto, Gabra2, Gabrg3, Gabrq, Glra3, Gm10359, Gm12070, Gm12671, Gm1604a, GM20721, Gm28778, Gm3095, Gm38393, Gm6123, Gm7336, Gmip, Gpr165, Gprin3, Grid2, Gsta4, Gstm6, Gyg1,
Hcrtr1, Hnf1b, Hscb, Hsd11b1, Hsd17b12, Hspb6, Ighm, Ints8, Jhy, Kat8, Kcnb2, Klhdc10, Krt1, Lcp2, Loxl1, Lrch2, Mab21l2, Maff, Maged2, Magee2, Mamld1, Marcks, Mavs, Mblac2, Mcl1,
Mcts2, Mest, Minar2, Mta3, Mycbp, N4bp2, Ndn, Nkrf, Nol3, Nop56, Nos1, Ntrk3, Omp, Onecut2, Onecut3, Otp, Pacs1, Pafah1b3, Papss2, Pcdh17, Pcdhga8, Pcgf5, Pdcd5-ps, Per2, Pgap1,
Pgr15l, Phc3, Plagl1, Plch1, Plk3, Plppr1, Pnma8c, Pnoc, Pou2f2, Prag1, Prlr, Proser3, Prr36, Psip1, Psme1, Ptbp2, Ptbp3, Ptprr, Pura, Rab3b, Rai1, Rbm26, Rgs20, Ripor1, Rph3a,
Rspo1, Rtl8b, Samhd1, Scyl2, Sema3a, Sertm2, Sesn3, Sap130, Sfrp2, Sgtb, Shc3, Shc4, Sim1, Slc4a8, Smg1, Smim17, Smim18, Smyd3, Snap47, Snap91, Spred1, Spred2, Spred3, Spry4, Sqle,
Srgap1, St8sia2, Stard4, Stxbp4, Sv2c, Syn1, Syn3, Synj1, Taf1a, Tead1, Tenm4, Tgif1, Tle4, Tmem245, Tmem254, Tmem255a, Tox2, Tppp3, Trac, Trappc12, Trim28, Trim67, Tspan18, Tst, Tti1,
Ttll10, Tubb2b, Ubap2l, Ube2r2, Ube3a, Ubqln2, Ucn3, Ucp2, Uncx, Vat1, Vat1l, Vgf, Vps33b, Vsnl1, Xpo4, Zbtb20, Zfp1007, Zfp275, Zfp395, Zfp449, Zfp618, Zfp92, Zmat1, Zswim4

Down-regulated or lower (250):
Btbd19, Stum, Dlgap3, Rnf121, Cldn6, Hrh1, Ado, Hcn2, Rnf26, Tyw2, Tafa4, Chrm1, Lats2, Aldh1a1, Ramp2, Borcs6, Wfdc18, Dbndd2, Zcchc24, Tlcd4, Smim7, Inka2, Mgat3, Tspan3, Cnih3,
Ccdc102a, 1700024G13Rik, Map6d1, Lrrc4, Snx13, Gatm, Xylt2, Sardh, Cyth2, Scn1b, Coch, Galnt6, Slc35d3, Trim40, Mylk3, Dedd2, Shox2, Map3k10, Ccsap, Pomgnt1, Crhr1, Rhou, Ankrd29, Pmp22, Trip10,
Insc, Frey1, Kcnh3, 1700001O22Rik, Trf, Dhrs7, Gjc1, Gpx4, Gpc1, Tmem278, Ror2, Plekha1, Tspan12, Cic, Gm15725, Gm8783, Aif1l, Sstr3, Slc45a1, Arpp21, Slc48a1, Pcdhgc3, Tmem240, Unc45b, Lhpp,
Sptbn2, Josd1, Ptp4a3, Gcdh, Abhd17a, Gkn3, Eif5a2, S100a6, Cyp3a13, Plcz1, Nsmf, Ifit2, Msantd3, Mal, Dbh, Adam15, Ccm2, Fam163a, Pcdhac1, Adcy1, Cnot8, Mtfr1, Rnf17, Tmem259, Fam3c,
Shisa5, Cdc42ep1, Shank3, Coq2, Desi1, B3gat3, Diras1, Itpka, Vopp1, Itgb4, Pcnp, Ucn, Mbtps1, B4galt5, Maml1, Pon2, Gprc5b, Mgat5b, Tspan9, Snx25, Pcdha1, Rtn2, Evi2a, Sh3bgrl2, Pagr1a,
Fjx1, Gabra4, Gm3488, E2f1, Nkx1-2, Gm3752, Mag, Ormdl3, Tsnaxip1, Lrrc71, Ctnnbip1, Rimbp3, Dhps, Tnnt1, Slc24a3, Ddn, Sec14l1, Steap1, Tnni1, Vxn, GM20388, Dlk2, Sema6b, Rhbdl3, Kctd17,
Gjb1, Pou6f1, Cdr2l, Adam9, Pde8a, Rhog, Ccdc3, Leprot, Fam131b, Chst5, Cldn11, Pcbp4, Syndig1l, Tshr, Nop9, Cyp46a1, Gm20431, Anln, Rnf130, Acvrl1, Cutal, Smox, Nipa2, Wscd1, Fa2h, Faah,
Synj2, Tmem170, Mfsd1, F2r, Slc37a3, Dennd5a, C2cd2l, Ramp3, Rassf2, Fgf1, Cwh43, Ldlrad4, Arhgap25, Nudt4, Gpr161, Gng11, Necab2, Prkcz, Zfp13, Olig1, Zbtb7b, Aldh3a1, Zfp831, Rft1, Ccdc136,
Prr5l, Ccdc106, Pmm2, Rnf141, Kctd15, Nkain2, Dsg1c, Relb, Tmem44, Tgfbr2, Opalin, Gng13, Abtb1, Cdk19, Noazfp, Got1l1, Pxdn, Npc2, Rtkn, Gm15801, Tspan14, Gabrd, Ccl3, Mgll, Nkd1,
Pllp, Arl1, Atg4d, Slc47a1, Evc2, Hpgd, Rnf149, Adarb1, B3gat1, Tnc, Col5a1, Fhdc1, Capn3, Gnrh1, Nr1h2, Nrip3, Irag1, Rassf3, Nectin4, Itih3, Dipk1b, Brsk1, Xlr4c, Use1

Set: Disruption Atxn1-Cic Spectrum Neurobehavioral GSE83243 1
Study: GSE83243
